Organism: Homo sapiens
Source: Harmonizome dataset LINCS L1000 CMAP Chemical Perturbation Consensus Signatures
Set type: small molecule perturbation
Association: gene-small molecule associations by differential expression of gene following small molecule perturbation
Measurement: gene expression by L1000 assay

Increased expression (1):
PPP1R13B

Gene set: ORG-25935
